TMEM249
Homo sapiens, Harmonizome dataset CM4AI KOLF21J CRISPRi Gene Perturbation Atlas

NULL (Cell Maps for AI, NULL)

Set type: gene perturbation
Association: gene-gene perturbation associations by differential expression of gene A following perturbation of gene B
Measurement: gene expression by RNA-seq

Increased expression (252):
CLEC2A, ATP13A4, ALOX15, GNLY, CELF3, SPINK4, SLC16A11, TNFRSF6B, TRIM15, FGL2, PKP1, HGD, ZNF208, SLC26A1, RS1, GJA5, GPR75, TMPRSS11A, PLEKHG7, CD96, MYO7B, TXLNB, COLEC10, SCGN, GPR52,
TM4SF5, PGBDF, CASP4, TRPV6, RPL3L, RGPD4, KHDC3L, MAGED4, GNRH2, C1GALT1C1L, NAA11, MPO, PTGS1, SLC5A11, SLC23A3, GPR26, TNFSF15, SPDYE4, NME5, CSTL1, PAX7, CSMD3, BATF, MUSK, NEU4,
ASPG, GALR3, SPATA31H1, MINAR2, TOMT, MYOCOS, PHF24, EIF2S3B, GBP4, KY, UNC93A, FRG2C, STX11, FMOD, RTL5, ELOA2, EXOC1L, RPS21-DT, CSP2, SMIM43, CALHM4, GLYATL1B, TEX13C, TMEM270, NFILZ,
ATP5MGL, SPDYE9, TAF9B, PDF, CCR9, PRRT1, SIM2, LIX1, CYP2F1, ERVFRD-1, NXPE4, ITK, TRIM63, LTBP2, GGTLC1, CDKN2A, OPLAH, SLC2A2, ANO3, LMNTD2, TMPRSS6, ADRB3, BDKRB2, TSPAN8, ABCA9,
BEST3, RBM46, RBM44, MAP1LC3C, NLRC3, TCF21, PRSS51, MAB21L2, DBX2, MC5R, LPAR5, TRIM50, C22orf42, PLGLB2, CARNS1, LST1, AQP1, APOL6, BAHCC1, MCCD1, ZMYND15, FCN3, CD53, OR56A4, NXNL1,
CDC20B, AKR1B15, AQP3, CTAGE9, PRF1, TPSG1, CABP7, KLF1, GOLGA6A, KRT17, F2RL2, OLFML1, CMTM2, MS4A7, CHI3L1, ADAP1, NPR3, RIN1, DHRS9, KCNA1, CASQ1, CCDC78, WAS, FGF6, ITIH4,
RIIAD1, ITIH6, SPX, GAP43, UFSP1, NFE2, HIGD1C, LRRC25, TTC36, HEPN1, GRIP1, PPP1R14D, SFRP5, FBXO47, MEIOB, GALNT5, CHRNA6, SAMD5, LKAAEAR1, NPC1L1, ITGB2, ADGRD1, PITX3, SIGLEC16, DDX60,
MTHFD1, TSSK3, PCDH12, CACNB4, TMEM269, INA, C1orf210, DOP1B, DYNC2H1, ZFP14, ZC3H6, XKR9, IFIT1B, C19orf38, TMC8, SHISA3, NLRP7, AZIN2, AKAP7, RPAP3, GDF11, CLPTM1L, TRIM5, RPL39L, PABIR3,
FUBP3, PARP4, FSD1L, MPLKIP, PABPC1L2A, FRAT2, GRIA3, NDUFA12, C19orf12, C5orf34, DUSP12, CCDC73, ZNF628, GDAP1, TRAPPC12, HYKK, ACAA1, EDA, ALX3, ATP12A, ATE1, HEXD, OPN3, MPZ, CSRNP1,
CFAP161, ADPGK, CLCN6, PRIMA1, KCNMB2, KSR2, ZNF283, ZHX2, NUDT13, RGS14, CISD2, MAML3, SCAND1, INTS13, GGA3, SYT16, BCORL1, RRAGA, CEBPB, LOC728743, SYT11, ZNF284, ADORA2A, KIF13B, SUSD5,
ST14, SNU13

Decreased expression (110):
CNTNAP1 EBF4 ADAM33 GSTO2 LBP ADAM7 C1QTNF2 NHLRC1 CLRN1 SCN10A PSD KLHL35 CTF1 FNDC9 MRO SIX1 HCRTR1 KCNRG C6orf52 B3GNT8 CAMK1G S100B AQP4 INSL3 NMBR
CCNI2 ALX4 CRYBA4 NBPF10 OVOL1 C11orf16 MASP1 PLA2G15 ZNF527 TOB1 DGAT2 PPP2R2B UNC119 LMOD1 NPC1 ARHGAP27 EOGT IL3RA TMEM114 AGO2 LRTM1 PRDX6 MMP17 BPTF GUCA1B
C22orf15 GPR34 ACSS1 RNF146 DNAJB9 HECTD4 COPS5 SMC1B INPP5J C9orf85 MED15 STARD8 BOLA2B SPEF2 ZBTB35 ABTB2 C5 AGO4 CDIN1 RXFP1 ACTA1 PCDHA6 NPR2 INPP4B SPIB
CEACAM19 RBM8A LOC730098 ENO3 PHAX CCNB1IP1 GALNTL6 TMED5 NALCN C17orf67 EXOSC8 PARP6 CYRIB MEDAG MYL12B KLF6 RIC8A ITM2C TGFBI PLA2G4A B4GALT2 OCRL CLSTN2 CNGA4 SPTSSB
DRAM1 NOSIP CENPA FANCB PPIF ITPR3 LZTFL1 CCDC122 ABCC6 HINFP
